Set: CPC012 MCF7 24H-spb02303-10.0
Species: Homo sapiens
Database: Enrichr library LINCS L1000 Chem Pert
Set type: genes differentially expressed after treatment with a drug or compound
Resource: https://clue.io/

Up-regulated or higher (76):
- INPP5B (inositol polyphosphate-5-phosphatase B)
- INF2 (inverted formin 2)
- GNL2 (G protein nucleolar 2)
- CPD (carboxypeptidase D)
- ING1 (inhibitor of growth family member 1)
- EPB41L1 (erythrocyte membrane protein band 4.1 like 1)
- AP2S1 (adaptor related protein complex 2 subunit sigma 1)
- DTNA (dystrobrevin alpha)
- EIF3B (eukaryotic translation initiation factor 3 subunit B)
- L1CAM (L1 cell adhesion molecule)
- GFAP (glial fibrillary acidic protein)
- KIF15 (kinesin family member 15)
- KIF5B (kinesin family member 5B)
- LRP3 (LDL receptor related protein 3)
- IGF2R (insulin like growth factor 2 receptor)
- PATJ (PATJ crumbs cell polarity complex component)
- PLPBP (pyridoxal phosphate binding protein)
- ASRGL1 (asparaginase and isoaspartyl peptidase 1)
- AMACR (alpha-methylacyl-CoA racemase)
- CEP76 (centrosomal protein 76)
- PKP3 (plakophilin 3)
- ADH5 (alcohol dehydrogenase 5 (class III), chi polypeptide)
- CTRB2 (chymotrypsinogen B2)
- CACNG5 (calcium voltage-gated channel auxiliary subunit gamma 5)
- ICE1 (interactor of little elongation complex ELL subunit 1)
- CDC14A (cell division cycle 14A)
- LLPH (LLP homolog, long-term synaptic facilitation factor)
- EDA (ectodysplasin A)
- DYRK2 (dual specificity tyrosine phosphorylation regulated kinase 2)
- DPYSL4 (dihydropyrimidinase like 4)
- PPP2R5D (protein phosphatase 2 regulatory subunit B'delta)
- NPR2 (natriuretic peptide receptor 2)
- PIGF (phosphatidylinositol glycan anchor biosynthesis class F)
- DDB2 (damage specific DNA binding protein 2)
- PAX4 (paired box 4)
- WASHC3 (WASH complex subunit 3)
- MOCS2 (molybdenum cofactor synthesis 2)
- PCMT1 (protein-L-isoaspartate (D-aspartate) O-methyltransferase)
- NEU2 (neuraminidase 2)
- PPARG (peroxisome proliferator activated receptor gamma)
- LHCGR (luteinizing hormone/choriogonadotropin receptor)
- ENTPD4 (ectonucleoside triphosphate diphosphohydrolase 4)
- HUNK (hormonally up-regulated Neu-associated kinase)
- AASS (aminoadipate-semialdehyde synthase)
- CLU (clusterin)
- PPIA (peptidylprolyl isomerase A)
- HTR3A (5-hydroxytryptamine receptor 3A)
- COL4A3 (collagen type IV alpha 3 chain)
- CLCNKB (chloride voltage-gated channel Kb)
- SLC25A46 (solute carrier family 25 member 46)
- HAVCR1 (hepatitis A virus cellular receptor 1)
- GYS1 (glycogen synthase 1)
- GRID2 (glutamate ionotropic receptor delta type subunit 2)
- APEH (acylaminoacyl-peptide hydrolase)
- DGCR6L (DiGeorge syndrome critical region gene 6 like)
- CAPRIN1 (cell cycle associated protein 1)
- IL22RA1 (interleukin 22 receptor subunit alpha 1)
- DLGAP1 (DLG associated protein 1)
- ACVR1 (activin A receptor type 1)
- FERMT2 (FERM domain containing kindlin 2)
- ADAMTS8 (ADAM metallopeptidase with thrombospondin type 1 motif 8)
- SNCA (synuclein alpha)
- APOE (apolipoprotein E)
- ANK2 (ankyrin 2)
- TDRD3 (tudor domain containing 3)
- MSX1 (msh homeobox 1)
- GRN (granulin precursor)
- ASS1 (argininosuccinate synthase 1)
- ATN1 (atrophin 1)
- CARD8 (caspase recruitment domain family member 8)
- AKR1C3 (aldo-keto reductase family 1 member C3)
- PPFIBP2 (PPFIB scaffold protein 2)
- MIA2 (MIA SH3 domain ER export factor 2)
- AKTIP (AKT interacting protein)
- PLCE1 (phospholipase C epsilon 1)
- MVB12B (multivesicular body subunit 12B)

Down-regulated or lower (41):
ASH1L, HCG4B, PLEKHH3, DNAJC9, APOD, BTC, ATP2A3, EFCAB14, DDX27, GFI1B, CDK2, HLTF, CENPA, LAMA3, AQP1, CARMIL1, BRCA2, CD86, HEBP1, ASGR2, GATA3, APOC4, STAT5B, PSME2, TIMM17B,
TFDP1, BMP3, GABRR2, P4HA2, TNFRSF4, TOR1A, HLF, DSG2, DDX19A, ESS2, RETREG2, CAPN9, ANKRA2, RAB27A, CELSR3, CREBL2
